# BRD-K84457681

Organism: Homo sapiens
Source: Harmonizome dataset LINCS L1000 CMAP Chemical Perturbation Consensus Signatures
Set type: small molecule perturbation
Association: gene-small molecule associations by differential expression of gene following small molecule perturbation
Measurement: gene expression by L1000 assay

Increased expression (230):
HLA-B, IQGAP1, SERPINA3, CDK7, ANKHD1, PRDX6, TRPM4, HSPB8, RPGR, CDKN1A, HLA-E, HECA, PLP1, PIGA, MAOB, NEU1, NEFM, DHCR24, OSER1, CREG1, SLC9A6, ZNF473, ACOT7, PPP2CA, PSAP,
RNASET2, CANX, ACLY, PDIA6, RNF38, ELL2, RNF10, LCP1, COPG1, DNAJA1, GJC1, ARK2N, SLC7A1, MYH6, B2M, KDM2A, AHCTF1, CLTB, HERPUD1, MEF2A, LRRFIP2, AP3B1, PDCD4, MOAP1, CCDC28A,
ZNF365, WDR48, OSBP, HLA-A, ACAA1, HDAC5, PAK3, TOR1B, SPAG9, RASGRP3, HEBP2, MYL7, RPS10, CDC37L1, PTTG1IP, SRP14, OGA, SEC31A, MICA, CCNT1, AARS1, HSP90B1, ACSL3, NFE2L1, SSR4,
TMEM164, CUL3, HABP4, HSP90AA1, SLC1A1, ARF1, TOP1, RANBP2, TOMM20, ARL8B, STX3, CDK2AP2, HLA-F, TUBA1B, SNIP1, VCPIP1, CDCA4, ATF4, MYH7, TNNC1, SERPINA5, TIAM1, NT5DC3, CTSZ, SLC35D1,
GCC1, HIVEP1, IK, ZNF106, SPSB1, ORC1, IDI1, SERINC1, ADIPOR2, CDK5R2, HNRNPAB, GRN, ING1, RUNDC3B, KLHL18, GLUD2, ATP6V1H, RFC1, BRPF1, PPP6C, NANS, SOD1, TUBB3, EIF4A3, CCNA1,
ELF1, ZNF304, IFI30, MACO1, LINC03124, DYNC1H1, RMND5A, PRPH, KLHL21, ATP5F1B, SNRK, FEM1C, ZBTB5, OAZ1, RPL14, NFYA, RNF103, CD79A, EZR, PEBP1, CHCHD7, ACVR1B, NTRK1, NMRK2, SEL1L,
HLA-C, CLK3, FER, PITRM1, YIPF1, CEBPG, ATF7IP2, ZNF165, TRIB1, TFG, TGM3, BAG3, SLC25A3, CALY, RBBP5, HBP1, ZFAND5, CHKA, CHD7, PSAT1, SORBS1, CEACAM1, TDRD7, NR4A3, F3,
MTFR1, UBAP2, CNNM2, RSRC2, A2M, ADIPOR1, PDIA5, EIF4EBP2, OPTN, STRN, CHD1, MX1, EHD4, MXD1, UBE2V1, DYRK3, PTPN1, DDX24, HMOX1, PROSER1, SAT1, DNAJC3, CENPO, NDRG4, ATP2A2,
MARCHF2, FOXO1, CRY2, NCBP1, GPRASP1, TCAP, EEIG1, TPPP3, CDV3, RNF6, GPATCH8, GORASP2, HSPH1, THRAP3, FIG4, ITM2C, HSP90AB1, B3GNT2, PSME4, PCSK6, ATP6V1C1, L1CAM, ELOVL4, USP6NL, TM7SF2,
CEMIP2, HLA-DQA1, HPSE, EPRS1, TNNI3

Decreased expression (278):
STAMBP MPG KRIT1 TMEM223 PTPN12 TRMT13 MAGOHB ZWINT RUSF1 TTC31 TLE2 WSCD2 FADD COQ9 EEF2KMT ZNF500 CTDSP1 WSB1 GNG10 LBR FASTK APEX2 MRPL20 GABRA6 TSPAN9
FPR2 GSS CDH7 AZF1 LSM6 DNAJA3 VDAC3 CHKB TFAP4 EN2 KCNJ3 MUS81 GRM4 GINS1 CDC7 GNG13 TMC6 MAGEF1 ZMYM1 NTS DMBT1 CBX3 TM4SF20 NELFB NUP43
CSAD CCDC90B ATF1 ZNF702P SRBD1 DAB1 LATS1 PRKAR1A TIA1 MMP27 AASDHPPT CDK10 MMACHC UTP14A TAS2R14 DPYD ZMYM4 ADGRE2 DNAJC24 MID1 CRIM1 MRPL9 HPF1 KRABD4 ZNF74
MR1 DEFA5 EGFL7 NRN1 OR1G1 STAG3L4 COPZ1 DCHS2 IGF2BP3 COL1A1 ZNF226 NEMF UMPS SNAPC5 INPP5B CD248 TMEM63A LINC00652 TMEM80 CA1 TIMM9 DLK2 CISD1 HEMK2 ARSJ
NUP54 SFN SMURF2 LINC00667 HMBS TNS2 REXO2 FAM86C1P WRNIP1 TRAPPC3 PIGL ZBTB20 TAS2R4 AIRIM MCRS1 TECTA TGFB1I1 RHOT2 MRM2 ECT2 STAG2 DPM3 FAM66D TPM1 ENTR1
LRCH3 NUCKS1 THYN1 HAUS4 POLR2H SLC34A2 SRD5A3 ZNF280D GEMIN6 AKAP10 SLC25A6 CUL5 TTI1 SNUPN SCRN3 TUBGCP3 GRM1 SLCO1B3 ELP4 MACROD1 FAM86B1 SLC25A11 RCC1L PLA2R1 PPIE
NHLRC2 EYA1 IGFBP4 TCEAL1 ULK2 ECI1 PPP4R1 TMEM109 LOC155060 NUP42 DYNC2I1 SEMG2 NDUFB2-AS1 SELPLG AIPL1 PPM1F BTBD2 PSG1 COX10 OXLD1 NAA40 SF3A3 SEMG1 BOLA1 PARL
EXOSC2 MLH3 HMGN4 NIF3L1 TAF6 ISLR IGFBP7 RBFOX2 RIMS1 KLHL22 PPFIA4 HEATR3 ZHX3 CST4 CEP170 KRAS ZBED5 EPN2 CST8 MRPL2 RNF170 ST18 RFC4 CYBC1 CSN2
GALT THOC5 POGLUT2 ITGAX UROD CDKN2AIP RBFA FHOD1 SPATA20 CTDNEP1 CBY1 KIRREL1 FAM149B1 ELK3 THNSL1 SLC25A30 COA3 ACTR1B COMMD4 MGRN1 MRTO4 GAS2L1 GSDME THG1L PTGS2
IBTK LDHB NUP107 MCM6 B3GAT1 SH2B1 C11orf21 LOXL2 DUS2 C11orf68 NSL1 PRR14L TRIP13 LRRC14 STEAP1 H2AX CLEC4E ERI2 TMEM186 CXCL2 DHODH DDX47 METTL8 SOCS2 UBE2I
FZD1 TMEM177 IRF2 PLCB2 TMEM106B B9D1 TSPAN5 TAS2R8 FAHD2A IFT46 ENTPD1 PMM2 MLST8 PSMB2 CTSC GSE1 BABAM1 SIX2 HFE CRTAM MTCL2 VPS72 BICC1 PEX14 QTGAL
TRAF5 NSUN7 SPG7
